# 3hr 3-methylcholanthrene

Organism: Rattus norvegicus
Source: Enrichr library TG GATES 2020
Set type: genes differentially expressed in rat or human cells and tissues after a compound
Resource: https://toxico.nibiohn.go.jp/english/

Genes (577):
Abcb10, Abcb1a, Abcb9, Abcc4, Abcc8, Abcc9, Abhd13, Ackr3, Ackr4, Acot12, Actn1, Acvr1, Acvr1c, Adamts1, Adcy6, Adgra3, Adra2b, Aebp2, Ahctf1, Ahdc1, Aimp1, Akap13, Aldh1a3, Aldh3a1, Aldoa,
ALDR5, Als2cl, Amigo2, Amot, Anapc2, Ankrd11, Ankrd33b, Ankrd37, Ankrd44, Anks4b, Ano6, Apbb2, Aplp2, Arhgap21, Arhgap42, Arhgap6, Arhgef26, Arhgef37, Arhgef7, Arl4d, Arrdc2, Arrdc3, Arrdc4, Tat, Atf4,
Atf7ip, Atoh8, Atosa, Atp11b, Atp1b3, Atp8b1, Atxn2, Atxn7l1, Avpr1a, B3gnt2, B4galt5, B4galt6, Baiap2, Bbs2, Bcar3, Bcl2l1, Bcl2l11, Bet1l, Bmp4, Btg2, Bud23, C13h1orf21, C1galt1, C2cd2l, Cacna1f,
Calcrl, Cask, Casp6, Cavin2, Ccdc77, Ccl24, Ccl26, Ccn2, Ccng2, Cdc37l1, Cdc5l, Cdkl4, Cdkn1b, Ceacam1, Cebpb, Cebpg, Cebpz, Cep152, Ces1c, Cgn, Chac2, Chd1l, Chd7, Chic1, Chka,
Chmp4c, Chn2, Cidec, Cinp, Clasp1, Cldn25, Cldn3, Clec9a, Clic4, Clk3, Cmya5, Cnot6l, Cobll1, Coq10a, Coq10b, Creb3l1, Crebrf, Crnkl1, Cry2, Crybg2, Csk, Csnk1g3, Csrnp1, Cxcl12, Cybb,
Cyfip2, Cyp1a1, Cyp1a2, Cyp1b1, Cyp26b1, Cyp4v3, Cyp7a1, Cyyr1, Daam1, Dapk2, Dclre1a, Ddhd2, Dedd2, Dlg3, Dmtn, Dnaaf9, Dock11, Dock5, Dock7, Dot1l, Dtx3l, Dyrk2, Edc3, Eepd1, Egln1,
Egr1, Ell2, Elovl6, Eml4, Ephb4, Eppk1, Erg28, Ermp1, Ets2, Eva1a, Evi5, Exoc3, Fam107b, Fam117b, FAM177A, Fam20c, Fam8a1, Fat4, Faxdc2, Fbxo21, Fbxo5, Fchsd2, Fer1l5, Fgfr3, Flt3,
Fmo5, Fosl2, Foxn3, Fzd1, Fzd4, Gab1, Gadd45a, Galnt11, Galnt2, Galnt4, Gck, Gdf15, Gemin6, Ggta1, Glyatl2, Gmcl1, Gmnn, Gnpnat1, Gpr155, Gps1, Greb1l, Gskip, Gucy1b1, Hdac6, Herc3,
Hes1, Hes6, Hif1a, Homer1, Homer2, Hsd17b2, Hsd17b6, Hspb8, Hsph1, Id4, Ier2, Ier3, Ift25, Ift54, Igip, Il1a, Il1r1, Il4r, Il6st, Impa2, Ing2, Inhba, Inpp5f, Ipmk, Irak2,
Irf6, Irx1, Itga5, Itga6, Jam2, Jcad, Josd1, Jun, Junb, Kalrn, Kank1, Kdr, Kiaa0040, Kiaa1191, Kiaa1671, Kif26b, Kin, Klhdc7a, Krt18, Krt4, Krt79, Kyat1, L2hgdh, L3hypdh, L3mbtl3,
Ldaf1, Lect2, Leng1, Lgalsl, Lhfpl2, Lims2, Lin7a, Llgl2, Lmna, Lmo7, LOC100909928, LOC100910424, LOC102550606, LOC102552343, LOC102554883, LOC102555465, LOC120102855, Lpin1, Lrig1, Lrig3, Lrp12, Lyst, Lyz2, Macir, Mad2l1bp,
Maf1, Maff, Mafk, Magi3, Manba, Manea, Map2k6, Map4k2, Mbnl2, Mcam, Mcur1, Mdfic, Med4, Meis2, Meox2, Mest, Mfsd6, Mgat1, Mical2, Micall1, Mid1ip1, Mindy3, Mknk2, Mmp14, Mmp15,
Mpg, Mrpl47, Ms4a7, Mt2, Mthfr, Mtmr12, Mtss1, Mtus1, Mybl1, Myrf, Nags, Ncoa7, Nedd9, Neurl3, Nfe2l1, Nfe2l2, Nfib, Nhlrc2, Niban2, Nifk, Ninl, Nip7, Nmnat3, Nmrk1, Noct,
Nomo1, Notch2, Npas2, Slc66a1, Nqo1, Nr1h4, Nr3c1, Nr5a2, Nrg1, Nufip2, Nup153, Nutf2, Nxt2, Oaf, Onecut2, Osbpl9, P2ry1, Pafah1b3, Palld, Palmd, Pals1, Pank3, Paqr7, Parp14, Pcdh18,
Pcgf5, Pcp4l1, Pcsk6, Pctp, Pdcd4, Pdgfra, Pdk4, Pdzrn3, Per2, Pex11a, Pgpep1, Phlda3, Phldb2, Phtf2, Pias3, Pik3cb, Pkdcc, Pla2g12a, Plcl1, Plek, Plekha5, Plekha8, Plpp1, Plxna2, Pmepa1,
Pmm1, Pold3, Ppan, Ppara, Ppargc1a, Ppat, Ppcs, Ppp1r21, Ppp1r3b, Ppp2r3a, Prickle2, Prkcd, Prkci, Prox1, Prr15, Prxl2c, Psph, Pth1r, Ptpn1, Pum2, Pvr, Pxk, Pxylp1, Pyroxd2, Qng1,
R3hdm2, Rab30, Rab38, Rab3ip, Rab40b, Ralb, Raph1, Rasal2, Rassf7, Rb1, RBM12B1, Rbms1, Rbp7, Rchy1, Rdx, Reps1, Reps2, Rfx7, Rgs16, Rgs3, Rhob, Rhpn2, Ripk1, Rnf103, Rnf113a2,
Rnf125, Rnf141, Rnf144b, Rngtt, Rpa1, Rpp38, Rps6ka5, Rtn4rl1, Rtn4rl2, Rxrg, S1pr1, Sars1, Sds, Sec14l2, Selenbp1, Sema4g, Senp6, Senp7, Sesn1, Sez6, Sfmbt2, Sgk1, Sgpl1, Sh2d4a, Sh3yl1,
Shb, Shf, Shroom3, Sik2, Sik3, Slc10a2, Slc16a10, Slc16a6, Slc19a2, Slc1a4, Slc20a1, Slc25a25, Slc25a29, Slc25a48, Slc29a1, Slc2a5, Slc30a1, Slc35f6, Slc38a2, Slc45a3, Slc4a4, Smoc1, Snap23, Snrpa1, Snx33,
Sorbs1, Sox17, Spats2l, Spink1, Srsf4, Srxn1, Ssbp2, St3gal1, St3gal4, St8sia1, Stard13, Stat5b, Stat6, Steep1, Stk24, Stk38, Stx17, Stx18, Stx2, Stxbp6, Dst, Swap70, Syne2, Synpo, Tada1,
Tapt1, Tbc1d2, Tbc1d23, Tbc1d8, Tbl1xr1, Tcf7l2, Tcp11l1, Tef, Tent2, Tent5a, Tet3, Tfdp2, Tfec, Tgif1, Tgm1, Thnsl1, Ticam1, Tinf2, Tiparp, Tjp2, Tjp3, Tle1, Tle2, Tmcc1, Tmem185b,
Tmem252, Tmem47, Tmem50b, Tmx4, Tnfaip2, Tnfrsf11b, Tnfrsf12a, Tnfrsf1a, Tp53i13, Trib1, Trib3, Trmt10c, Trmt61a, Tsc22d1, Tsc22d3, Tsku, Tspan12, Tspan33, Tspyl1, Tspyl2, Ttc7b, Ttpal, Tut4, Txnrd1, Tyw1,
Ube2h, Ube2i-ps4, Ube4b, Unc5cl, Usp32, Usp9x, Uvrag, Vcpip1, Vegfa, Vxn, Xiap, Xkr8, Yeats4, Zbtb18, Zc3h13, Zcchc24, Zcchc7, Zfand2a, Zfc3h1, Zfp212, Zfp467, Zfp639, Zfp697, Zfp710, ZFP750,
ZMIZ1OS1, Znrf3
